18β-Glycyrrhetinic acid_C32
Homo sapiens, Harmonizome dataset Tahoe Therapeutics Tahoe 100M Perturbation Atlas

18β-Glycyrrhetinic acid perturbation in C32 cell line (Tahoe Therapeutics)

Set type: drug perturbation
Association: gene-drug perturbation associations by differential expression of gene following drug perturbation
Measurement: gene expression by RNA-seq

Increased expression (100):
MT2A, VIM, NAMPT, AKAP12, IFI16, ASPH, MDGA2, ENO1, IGFBP5, NDRG1, TMSB10, TAGLN2, HIVEP3, PITPNC1, HSP90AA1, IGFBP3, B2M, SERPINE2, CENPF, RPS12, TIMP3, PLOD2, LDHA, ANKRD12, IFI6,
NPM1, WSB1, TPT1, ARL6IP1, SLC2A3, IFITM3, PRELID2, ITPR1, RPL37A, FLNB, TNNC1, EXOC4, NUCKS1, ATP2B4, FMNL2, ANXA2, NAP1L1, SERPINA3, RPLP1, LGALS1, GPC6, GBE1, VCL, PCDH7, HLA-B,
TPR, NAV2, RPS19, ZSWIM6, CAV1, ENO2, IFITM1, ST3GAL1, ADM, OXR1, IFRD1, HIF1A, OSMR, ERO1A, RPS3, NIPBL, KTN1, RPL23, RPL11, BACE2, RACK1, TMEM178B, MT1X, SDC2, DDIT4,
RPL12, ACTN1, RPL31, RPL26, UQCRB, HS2ST1, FTL, CTNNB1, ITPR2, RPL18, LOC112694756, RPL36, SDCCAG8, RRBP1, CAVIN1, HP1BP3, AFDN, PGK1, TM4SF1, TOP2A, RPS6, RPL9, LOC102724023, YBX3, TEAD1

Decreased expression (100):
- VGF (VGF nerve growth factor inducible)
- DCT (dopachrome tautomerase)
- GAPDH (glyceraldehyde-3-phosphate dehydrogenase)
- IMMP2L (inner mitochondrial membrane peptidase subunit 2)
- NAV3 (neuron navigator 3)
- RBMS3 (RNA binding motif single stranded interacting protein 3)
- PDIA3 (protein disulfide isomerase family A member 3)
- TNFRSF19 (TNF receptor superfamily member 19)
- GDF15 (growth differentiation factor 15)
- NBAS (NBAS subunit of NRZ tethering complex)
- KMT2C (lysine methyltransferase 2C)
- TRIM2 (tripartite motif containing 2)
- HMCN1 (hemicentin 1)
- MYO10 (myosin X)
- PTPN12 (protein tyrosine phosphatase non-receptor type 12)
- CALU (calumenin)
- CNOT2 (CCR4-NOT transcription complex subunit 2)
- MACROD2 (mono-ADP ribosylhydrolase 2)
- UBE2H (ubiquitin conjugating enzyme E2 H)
- INPP4B (inositol polyphosphate-4-phosphatase type II B)
- FRMD4A (FERM domain containing 4A)
- PDE10A (phosphodiesterase 10A)
- SETD5 (SET domain containing 5)
- NLGN1 (neuroligin 1)
- PABPC1 (poly(A) binding protein cytoplasmic 1)
- AHCYL2 (adenosylhomocysteinase like 2)
- INSIG1 (insulin induced gene 1)
- ITGB3 (integrin subunit beta 3)
- SCFD2 (sec1 family domain containing 2)
- HSP90B1 (heat shock protein 90 beta family member 1)
- KIRREL1 (kirre like nephrin family adhesion molecule 1)
- TULP4 (TUB like protein 4)
- UHMK1 (U2AF homology motif kinase 1)
- CPEB2 (cytoplasmic polyadenylation element binding protein 2)
- LAMB1 (laminin subunit beta 1)
- ANKRD28 (ankyrin repeat domain 28)
- RFX7 (regulatory factor X7)
- MKLN1 (muskelin 1)
- SOX5 (SRY-box transcription factor 5)
- POM121 (POM121 transmembrane nucleoporin)
- C1orf21 (chromosome 1 open reading frame 21)
- SRPK2 (SRSF protein kinase 2)
- GNAS (GNAS complex locus)
- HSPG2 (heparan sulfate proteoglycan 2)
- DST (dystonin)
- REV3L (REV3 like, DNA directed polymerase zeta catalytic subunit)
- P4HB (prolyl 4-hydroxylase subunit beta)
- MDM2 (MDM2 proto-oncogene)
- RNF24 (ring finger protein 24)
- LSAMP (limbic system associated membrane protein)
- HSPA5 (heat shock protein family A (Hsp70) member 5)
- MARK3 (microtubule affinity regulating kinase 3)
- GULP1 (GULP PTB domain containing engulfment adaptor 1)
- SREBF2 (sterol regulatory element binding transcription factor 2)
- HILPDA (hypoxia inducible lipid droplet associated)
- CDK14 (cyclin dependent kinase 14)
- BSG (basigin (Ok blood group))
- TMEM123 (transmembrane protein 123)
- APBA2 (amyloid beta precursor protein binding family A member 2)
- RBM33 (RNA binding motif protein 33)
- PTPRJ (protein tyrosine phosphatase receptor type J)
- MAP1LC3B (microtubule associated protein 1 light chain 3 beta)
- GOLGA4 (golgin A4)
- CASD1 (CAS1 domain sialic acid O acetyltransferase 1)
- MITF (melanocyte inducing transcription factor)
- CYB5R3 (cytochrome b5 reductase 3)
- CD109 (CD109 molecule)
- CALD1 (caldesmon 1)
- PAFAH1B1 (platelet activating factor acetylhydrolase 1b regulatory subunit 1)
- MDM4 (MDM4 regulator of p53)
- MICU2 (mitochondrial calcium uptake 2)
- CAPZA2 (capping actin protein of muscle Z-line subunit alpha 2)
- FBXL7 (F-box and leucine rich repeat protein 7)
- PTTG1IP (PTTG1 interacting protein)
- PPP1R12B (protein phosphatase 1 regulatory subunit 12B)
- S100A6 (S100 calcium binding protein A6)
- MIDEAS (mitotic deacetylase associated SANT domain protein)
- COL19A1 (collagen type XIX alpha 1 chain)
- WDR45B (WD repeat domain 45B)
- NRCAM (neuronal cell adhesion molecule)
- SESN3 (sestrin 3)
- FRMD6 (FERM domain containing 6)
- C10orf90 (chromosome 10 open reading frame 90)
- RNF144A (ring finger protein 144A)
- UBE3C (ubiquitin protein ligase E3C)
- CTTNBP2 (cortactin binding protein 2)
- SCARB1 (scavenger receptor class B member 1)
- EPHA3 (EPH receptor A3)
- MMP16 (matrix metallopeptidase 16)
- PPP2R2B (protein phosphatase 2 regulatory subunit Bbeta)
- HSPB1 (heat shock protein family B (small) member 1)
- PHLPP1 (PH domain and leucine rich repeat protein phosphatase 1)
- PIK3C2A (phosphatidylinositol-4-phosphate 3-kinase catalytic subunit type 2 alpha)
- CPED1 (cadherin like and PC-esterase domain containing 1)
- ST6GALNAC3 (ST6 N-acetylgalactosaminide alpha-2,6-sialyltransferase 3)
- PTCHD4 (patched domain containing 4)
- ARFGEF2 (ARF guanine nucleotide exchange factor 2)
- STXBP1 (syntaxin binding protein 1)
- PHLDA1 (pleckstrin homology like domain family A member 1)
- CD74 (CD74 molecule)
